# LJP006 MDAMB231 3H-XMD11-85H-10

Organism: Homo sapiens
Source: Enrichr library LINCS L1000 Chem Pert
Set type: genes differentially expressed after treatment with a drug or compound
Resource: https://clue.io/

Up-regulated or higher (64):
- BASP1 (brain abundant membrane attached signal protein 1)
- BHLHE40 (basic helix-loop-helix family member e40)
- CA2 (carbonic anhydrase 2)
- CD200 (CD200 molecule)
- CDKN1A (cyclin dependent kinase inhibitor 1A)
- CEMIP2 (cell migration inducing hyaluronidase 2)
- CSF2RB (colony stimulating factor 2 receptor subunit beta)
- CXCR4 (C-X-C motif chemokine receptor 4)
- DDIT4 (DNA damage inducible transcript 4)
- DHCR24 (24-dehydrocholesterol reductase)
- ELOVL5 (ELOVL fatty acid elongase 5)
- FADS1 (fatty acid desaturase 1)
- FGR (FGR proto-oncogene, Src family tyrosine kinase)
- FOSB (FosB proto-oncogene, AP-1 transcription factor subunit)
- GJA1 (gap junction protein alpha 1)
- GPNMB (glycoprotein nmb)
- H1-2 (H1.2 linker histone, cluster member)
- HLA-DQA1 (major histocompatibility complex, class II, DQ alpha 1)
- HMGCR (3-hydroxy-3-methylglutaryl-CoA reductase)
- HSPA1A (heat shock protein family A (Hsp70) member 1A)
- HSPA6 (heat shock protein family A (Hsp70) member 6)
- INSIG1 (insulin induced gene 1)
- ITM2A (integral membrane protein 2A)
- KLF4 (KLF transcription factor 4)
- KLF9 (KLF transcription factor 9)
- LCN2 (lipocalin 2)
- LEF1 (lymphoid enhancer binding factor 1)
- LIMCH1 (LIM and calponin homology domains 1)
- MLF1 (myeloid leukemia factor 1)
- MSMO1 (methylsterol monooxygenase 1)
- NAMPT (nicotinamide phosphoribosyltransferase)
- NFKBIA (NFKB inhibitor alpha)
- NPTX2 (neuronal pentraxin 2)
- NR4A1 (nuclear receptor subfamily 4 group A member 1)
- NR4A2 (nuclear receptor subfamily 4 group A member 2)
- NR4A3 (nuclear receptor subfamily 4 group A member 3)
- PAPSS2 (3'-phosphoadenosine 5'-phosphosulfate synthase 2)
- PCDH17 (protocadherin 17)
- PELI1 (pellino E3 ubiquitin protein ligase 1)
- PLEK (pleckstrin)
- PRAME (PRAME nuclear receptor transcriptional regulator)
- PRKAR2B (protein kinase cAMP-dependent type II regulatory subunit beta)
- PTGS2 (prostaglandin-endoperoxide synthase 2)
- QPCT (glutaminyl-peptide cyclotransferase)
- RUBCNL (rubicon like autophagy enhancer)
- S100A8 (S100 calcium binding protein A8)
- S100A9 (S100 calcium binding protein A9)
- SAT1 (spermidine/spermine N1-acetyltransferase 1)
- SCD (stearoyl-CoA desaturase)
- SDC2 (syndecan 2)
- SGK1 (serum/glucocorticoid regulated kinase 1)
- SIK1 (salt inducible kinase 1)
- SLC12A2 (solute carrier family 12 member 2)
- SLPI (secretory leukocyte peptidase inhibitor)
- SPRY4 (sprouty RTK signaling antagonist 4)
- SQLE (squalene epoxidase)
- ST3GAL5 (ST3 beta-galactoside alpha-2,3-sialyltransferase 5)
- STOM (stomatin)
- TCF4 (transcription factor 4)
- TFRC (transferrin receptor)
- TNFAIP3 (TNF alpha induced protein 3)
- WNT5A (Wnt family member 5A)
- ZFP36 (ZFP36 zinc finger CCCH-type)
- ZNF331 (zinc finger protein 331)

Down-regulated or lower (49):
- ERAP2 (endoplasmic reticulum aminopeptidase 2)
- HMGA2 (high mobility group AT-hook 2)
- SPINK1 (serine peptidase inhibitor Kazal type 1)
- GATA3 (GATA binding protein 3)
- TFF1 (trefoil factor 1)
- BMP4 (bone morphogenetic protein 4)
- GLIPR1 (GLI pathogenesis related 1)
- JADE2 (jade family PHD finger 2)
- ITGA6 (integrin subunit alpha 6)
- PTGER2 (prostaglandin E receptor 2)
- ADRB2 (adrenoceptor beta 2)
- RAE1 (ribonucleic acid export 1)
- AGR2 (anterior gradient 2, protein disulphide isomerase family member)
- KRT14 (keratin 14)
- IGFBP4 (insulin like growth factor binding protein 4)
- CDK5R1 (cyclin dependent kinase 5 regulatory subunit 1)
- GPC3 (glypican 3)
- NUP62 (nucleoporin 62)
- SERPINB2 (serpin family B member 2)
- IGF2BP3 (insulin like growth factor 2 mRNA binding protein 3)
- DKK1 (dickkopf Wnt signaling pathway inhibitor 1)
- MDK (midkine)
- TNFSF10 (TNF superfamily member 10)
- LTF (lactotransferrin)
- KRT19 (keratin 19)
- TFF3 (trefoil factor 3)
- CA12 (carbonic anhydrase 12)
- PLAAT4 (phospholipase A and acyltransferase 4)
- SFRP1 (secreted frizzled related protein 1)
- PLAT (plasminogen activator, tissue type)
- SUV39H1 (SUV39H1 histone lysine methyltransferase)
- TACSTD2 (tumor associated calcium signal transducer 2)
- PDZK1 (PDZ domain containing 1)
- IGFBP6 (insulin like growth factor binding protein 6)
- PTHLH (parathyroid hormone like hormone)
- SCGB2A2 (secretoglobin family 2A member 2)
- POSTN (periostin)
- AURKA (aurora kinase A)
- CD24 (CD24 molecule)
- SPP1 (secreted phosphoprotein 1)
- CRYAB (crystallin alpha B)
- PHLDA1 (pleckstrin homology like domain family A member 1)
- LPAR1 (lysophosphatidic acid receptor 1)
- RRS1 (regulator of ribosome synthesis 1)
- DST (dystonin)
- KRT15 (keratin 15)
- PTN (pleiotrophin)
- PIP (prolactin induced protein)
- NMI (N-myc and STAT interactor)
